# TLR7

Organism: Homo sapiens
Source: Harmonizome dataset CM4AI KOLF21J CRISPRi Gene Perturbation Atlas
Set type: gene perturbation
Association: gene-gene perturbation associations by differential expression of gene A following perturbation of gene B
Measurement: gene expression by RNA-seq

toll-like receptor 7. The protein encoded by this gene is a member of the Toll-like receptor (TLR) family which plays a fundamental role in pathogen recognition and activation of innate immunity. TLRs are highly conserved from Drosophila to humans and share structural and functional similarities. They recognize pathogen-associated molecular patterns (PAMPs) that are expressed on infectious agents, and mediate the production of cytokines necessary for the development of effective immunity. The various TLRs exhibit different patterns of expression. This gene is predominantly expressed in lung, placenta, and spleen, and lies in close proximity to another family member, TLR8, on chromosome X. [provided by RefSeq, Jul 2008] (NCBI Entrez Gene Database, 51284)

Increased expression (234):
UPK3A, TM4SF20, TNFSF15, PEAR1, ZBTB41, OR10A6, C8orf48, GJB4, GJB5, UCP3, PGBDF, HES3, PCDHB1, SLC6A18, ZACN, PARP3, CHRND, SLC26A1, SLC46A2, OR52A5, CYP2E1, PON1, PAX2, PLCH2, CCL3L3,
KLLN, MPP4, RTP3, HES2, GAD2, SPAG8, SOST, RASGRF1, CD3E, TMC2, PRDM12, FAM216B, GPR25, MYOM3, SLC9C2, ABCG5, PTGER1, KCNE1, CLEC5A, TMEM121, PNOC, SPINT4, SIX1, LRTM3, CCDC9B,
HAO2, OTOS, UNC93A, SOHLH1, OR2T8, TMIGD1, KRT83, TMPRSS6, PATJ, CHCT1, IHO1, CIMIP2B, CIMAP2, DRC5, SPATA31H1, FAM240A, IRF2-DT, MCTS2, ZNG1F, C20orf204, PROZ, GC, FCMR, OR2AT4, FCER2,
OLAH, ZSWIM2, PRB4, SLFN14, EFHB, SYCP1, TMEM144, SLC45A2, CCR9, CDKN2A, XKRX, SERPINA1, KCND3, HTR3E, LRRN4CL, SOAT2, TMEM119, LGSN, OPN4, XPNPEP2, ANXA1, PDZRN4, BCL2L10, KLHL1, FLRT3,
CCNI2, LGALS14, RBMXL2, MUC19, GAGE10, RSAD2, KCNK4, KCNK7, A3GALT2, SERPINB8, FBXO39, PCDHAC2, PCSK1, BMX, LHX2, AQP6, PABPC4L, ISL1, SIAH3, VWA3A, MCCD1, ZC3H11D, UTS2R, CAGE1, TAF7L,
SLC6A12, CTXN2, SPINK9, TRADD, TPSB2, HMGCS2, TEKT2, MKRN3, GLRB, GBA3, GOLGA8T, SFTA2, DDX4, GJC2, PRRX1, CARD9, PADI1, GOLGA8K, ITGA4, ACTR3C, IFNK, PARP15, FGF16, PRR35, CLCA1,
BTG4, STMND1, SPDYE2B, CD177, ANKRD62, ACSM5, BOLL, C9orf50, MC5R, WNT4, FAM25C, TCF21, C10orf105, C3orf49, RXRB, SLC7A10, TDRD3, FAM229A, ALX1, CFAP77, ZNF780B, FANCD2, RNF222, KCNJ15, SLMAP,
PBDC1, HOMER3, HK2, ANK2, IGSF9B, ABLIM2, NSUN7, GRB7, TTC17, IP6K1, GLB1L2, RCAN3, CARD8, SORCS3, KLHL32, ZNF548, TIMM9, PIK3R4, CXCL14, OPRL1, TENT5A, MRPS31, KCNS1, EFCAB3, OR52N2,
ARL5C, ZCCHC2, PHF8, TADA2A, CCR5AS, PDGFB, FGD4, SUCO, TAX1BP1, CRYBG1, POLDIP2, ASIC2, KLHDC7A, SLC25A53, GNB5, GAK, LHFPL6, PRPSAP2, TP53BP2, EPHX3, ATG10, BCL10, AIF1L, SRGAP3, DVL2,
HPF1, LRRFIP1, ZNF7, JUND, ABHD12, DEF8, CEP164, COPS7B, C15orf61

Decreased expression (127):
GNAT2, CBR3, SCG2, EQTN, JOSD2, UQCRC2, GJA9, ZNF582, AZIN2, CDO1, PIGO, DPF3, PRB2, OR56A1, SLC26A8, SLC46A3, RGPD3, SCNN1G, SULT1A2, ADAT3, VCX, LMO1, RBP2, MAFA, CLASP2,
DEGS2, LANCL3, HGD, SPAM1, GDF15, UNC5CL, CNGB3, RAB36, SERTM2, MAP6, MGAM, TF, ZNF750, GOLGA6L7, C18orf32, DNAI4, IQCN, C1QTNF12, FMO5, C22orf42, TEX26, TUBA4B, HSD17B13, LEKR1, FAM222A,
SMTNL1, SPATA21, FBP2, TMPRSS5, CHKB, TMOD1, SLC37A3, DPM1, C14orf119, PDE6G, NPIPA5, YTHDF1, HOOK3, PER2, KTN1, CITED2, EDA2R, CLC, HDAC10, CYP3A5, CDS1, TMEM216, PCDHGA5, TRIP13, HMGN4,
GOLGA6L10, SYNPO2L, ITPRIP, PHTF2, MTF1, IGBP1, UCHL1, DDX46, ADAM11, SLC17A7, HSPA13, SLC9B1, APLP1, CDK11B, COPS7A, SLC31A2, TECTA, JPH2, SLC4A3, FER, PXN, GMPS, LIMS1, INPP5K, ZIC3,
ZNF25, DDX18, TAF6L, ZC3H3, PHLDA2, DEPDC1, CLN5, NCKIPSD, PARP1, RABGGTB, STOM, DIAPH1, USP42, USP6, DEXI, PDCD2L, A4GALT, HMGN2, LYRM9, ERMP1, ARHGAP12, TNFRSF12A, HACD4, HHAT, FOXO3,
THBS3, GATB
